Set: CRCGN015_HEPG2_48H:D04
Species: Homo sapiens
Database: Harmonizome dataset Carcinogenome Chemical Perturbation Carcinogenicity Signatures
Description: fm550 perturbation at 48 h in HEPG2 (Carcinogenome)
Set type: small molecule perturbation
Association: gene-small molecule perturbation associations by differential expression of gene following small molecule perturbation
Measurement: gene expression by L1000 assay

Increased expression (31):
- TRIB3 (tribbles pseudokinase 3)
- GNAI1 (G protein subunit alpha i1)
- PRR15L (proline rich 15 like)
- MTHFD2 (methylenetetrahydrofolate dehydrogenase (NADP+ dependent) 2, methenyltetrahydrofolate cyclohydrolase)
- DENND2D (DENN domain containing 2D)
- SLC75A1 (solute carrier family 75 member 1)
- DDIT4 (DNA damage inducible transcript 4)
- ASNS (asparagine synthetase (glutamine-hydrolyzing))
- USP6NL (USP6 N-terminal like)
- YARS1 (tyrosyl-tRNA synthetase 1)
- MAPK13 (mitogen-activated protein kinase 13)
- FHL2 (four and a half LIM domains 2)
- VAT1 (vesicle amine transport 1)
- TLCD3A (TLC domain containing 3A)
- ARHGEF2 (Rho/Rac guanine nucleotide exchange factor 2)
- SQSTM1 (sequestosome 1)
- EIF4EBP1 (eukaryotic translation initiation factor 4E binding protein 1)
- NANOS3 (nanos C2HC-type zinc finger 3)
- RUVBL1 (RuvB like AAA ATPase 1)
- ACLY (ATP citrate lyase)
- PHC2 (polyhomeotic homolog 2)
- CLNS1A (chloride nucleotide-sensitive channel 1A)
- NETO2 (neuropilin and tolloid like 2)
- CHI3L1 (chitinase 3 like 1)
- INPP1 (inositol polyphosphate-1-phosphatase)
- LYRM1 (LYR motif containing 1)
- PKN1 (protein kinase N1)
- SARS1 (seryl-tRNA synthetase 1)
- EREG (epiregulin)
- ZFP36 (ZFP36 zinc finger CCCH-type)
- BLVRA (biliverdin reductase A)

Decreased expression (20):
PSMD10 SESN1 KIF20A DNAJB2 STMN1 ASPM CENPE ZBTB35 BIRC5 PUS3 HELZ DDB2 TOP2A B4GAT1 BAX KLHDC2 INSIG1 BIRC2 NUSAP1 PDLIM1
